Chlormadinone Acetate-2000 mg/kg in CMC-Rat-Kidney-5d
Rattus norvegicus, Enrichr library DrugMatrix

Set type: genes differentially expressed in rat or human cells and tissues after a compound
Resource: https://ntp.niehs.nih.gov/drugmatrix/

Up-regulated or higher (323):
Acaa2, Acadm, Acadvl, Acly, Acox1, Acsl3, Acsl4, Acsm2, Acss2, Acta2, Adamts1, Add3, Adora3, Adss2, Agxt2, Aifm1, Aldh3a2, Anapc11, Ankrd10, Ankrd13c, Anp32a, Anp32e, Anxa1, Apoe, Aspa,
Atp1b1, Atp5mc1, Atp5mc3, Atp5po, Atp6v0b, Atp6v1a, Baz1b, Bckdhb, Bdh2, Bkgd, Bola3, Bpnt1, Btf3, Btg2, C5h1orf210, Cand1, Ccdc126, Ccl2, Cd99l2, Cdc50a, Cdv3l1, Ces1c, Chmp5, Ciao2a, Clk4,
Clp1, Cltrn, Cmbl, Cmpk1, Cnn3, Col4a5, Coprs, Cops4, Cox7b, Cpeb4, Crym, Cstb, Ctsl, Cubn, Cul3, Cx3cl1, Cxcl12, Cycs, Cyp2e1, Cyp4a8, Cyp51, Dars1, Dcn, Ddc, Dhtkd1,
Dio1, Dnaja2, Dock8, Dpp7, Dram2, Dus1l, Dync1li2, Egf, Egln1, Ehd1, Ehhadh, Eif3h, Eif4a1, Eif5, Enpep, Erlin1, F3, Fads1, Fahd1, Fahd2a, Fam91a1, Fat1, Fbp1, Fgf9, Fmc1,
Fmo1, Fmo3, Fos, G0s2, Galnt11, Gapvd1, Gatm, Gclc, Gclm, Gdi2, Gem, Glb1, Glyatl2, Golga4, Gpx3, Grhpr, Grpel1, Gsta2, Gsta3, Gstp1, Gstt3, Hadh, Hadhb, Hao2, Herpud1,
Hexa, Higd2a, Hnmt, Hnrnpk, Hnrnpm, Hrg, Hspa5, Hspa8, Iah1, Id3, Igfbp3, Igsf11, Il33, Inhbe, Inmt, Ipo7, Irak2, Itm2c, Ivd, Ivns1abp, Jun, Kat2b, Kcna2, Kgd4, Kifc1,
Klf6, Kmo, Kti12, Lamp1, Lamp2, Ldhb, Ldhd, LOC690109, Lrpap1, Macrod1, Map4k3, Mat2b, Mccc1, Mcrip2, Mgat4b, Mrfap1, Mrpl15, Mrpl16, Mrpl18, Mrpl28, Mrps25, Mrps33, Mrps7, Mtmr6, Myadm,
Napa, Nat8f3, Ncbp1, Ndel1, Ndfip1, Ndufb11, Ndufb8, Ndufv2, Nedd4, Nfe2l2, Nfib, Nherf1, Nipsnap1, Nit1, Nit2, Nlgn2, Nme1, Nnt, Npc2, Npm1, Nr1h4, Nudt7, Ogfrl1, Olfml1, Osgin1,
P4hb, Palm2akap2, Park7, Pawr, Pbld1, Pcca, Pdzk1ip1, Pef1, Perp, Pfdn5, Phb2, Picalm, Pld2, Pnrc2, Podxl, Ppp1cc, Ppp2ca, Ppp3r1, Prdx1, Prelid1, Prodh2, Prss8, Psma2, Psma4, Psma6,
Psmb3, Psmb7, Psmc2, Pts, Pyroxd2, Rab3ip, Rangrf, Rbm39, Rbpms2, RGD1565889, Rhoc, Rida, Ripk4, Rnf5, Rpl12, Rpl32, Rpl39, Rpl6, Rps19, Rps20, Rsbn1, Sar1b, Sc5d, Scn1b, Scoc,
Sctr, Sdcbp, Selenof, Selenop, Sephs2, Serp1, Sertad1, Sft2d1, Slc22a1, Slc22a18, Slc25a25, Slc25a30, Slc25a36, Slc38a2, Slc40a1, Slco1a8, Smagp, Snx3, Spcs3, Sptbn1, Srsf11, Stau1, Stradb, Stt3b, Suclg1,
Sult1c2a, Tacr1, Tagln, Tagln2, Tbce, Tcp1, Tgoln2, Thada, Timm10, Timm17a, Timm23, Timm8a1, Tle5, Tm9sf2, Tmed2, Tmed7, Tmem223, Tmlhe, Tnfsf12, Tns1, Tprg1l, Trappc5, Trappc6a, Trim35, Tst,
Txn1, Txnip, Ubqln1, Ugdh, UGT1A6, Uhrf2, Ung, Upb1, Uqcrc2, Usp40, Vdac3, Vkorc1, Vps25, Vps29, Vps4a, Washc3, Wls, Yrdc, Ythdf3, Ywhah, Zbtb7a, Zfp36l1, Zfp36l2

Down-regulated or lower (277):
Wbp2, Swi5, Sult1a1, Rps3a, Tmem252, Rnf19a, LOC103690178, Src, Bmal1, Stard10, Dohh, Taldo1, Snrpel1, Ip6k1, Tceal9, Cltc, Ago1, PTHR1, Pklr, Ibsp, Chd8, Cib1, RGD1561181, Macroh2a1, Vps51,
Rpl29, Acy1, Folr1, Mrpl27, Apcs, Cryab, Mif, LOC685548, Dnpep, Ndufb10, Ndrg1, Depp1, Apeh, Usp5, Cisd1, Srrm2, Slc16a1, Nme2, Smad5, Cox5a, Slc22a12, Dhrs11, Defb1, Srsf5, Sert1,
Scamp2, Rab24, Atp6ap2, Eef2, Armc10, Kiaa1191, Fam20c, Rab11a, Sgta, Rps17, Isg20l1, Pgam1, Vdac2, Plpp3, Lrp2, Phlda3, Zfp354a, Pttg1ip, Kcna5, Cbs, Atp9b, Alkbh3, Micos10, Sod1, Fth1,
RGD1564906, Hmga2, Kank1, S100a13, S100a1, Etfb, Capg, C13h1orf115, Tmem14c, Slc25a10, Cotl1, Pth2r, Mgp, Plau, Xylt1, Gc, Grn, Kdelr1, Hsd11b2, Akr7a3, Slc7a12, Rpl10, Ccl6, Gpha2, Pccb, Sumo3,
Cr1l, Esd, Arf5, Psat1, Mrpl30, Ren, Bag1, Ece1, Pacc1, Bsg, Dnttip2, Chst10, Ddx27, LOC302085, Anapc2, Pgk1, Pck1, Sdhd, Cops9, Nudt4, Anpep, Cox19, Nr1h3, Pecr, Col18a1,
Fam120a, Plec, Inpp5f, Camk1, Maf1, Ptpn11, Tacstd2, Zeb1, Uqcrh, Aadat, Maf, Alas2, Adam15, Bsnd, Tsc22d4, Csrp1, Gk, Clta, Tuba1b, Plbd2, Smim7, Guk1, Acadl, Eef1g, Tmem183a,
Pabir1, Spp2, Nap1l4, Nisch, Pmvk, Gpat4, Rps6, Ddit4l, Pgm2, Atp5f1d, Smpd1, Slc3a1, Mgat3, Bach1, Slc31a2, Btbd1, Rbp1, Mrps16, Rfk, Sparc, Hspa4, Capn6, Bles03, Babam2, Gstt1,
Ldha, Cnpy3, Prph, Hand1, Comt, Pgap6, Hebp1, Rere, Isyna1, Araf, Dpys, Bpgm, Igfbp5, S100a16, Trim28, Glyr1, Clcnka, Cd63, Espn, Acads, Nptxr, Atp5f1c, Ran, Rpsa, Popdc2,
Chpt1, Rpl10a, Bckdk, Cd74, Mmp14, Ugp2, Spp1, RT1-Da, Mrpl41, Slc22a2, G6pc1, Pah, Use1, Akr1b1, Hk1, Eef1b2, Arid2, Crat, Cope, C1qbp, Mag, Pmm2, Ppfia4, Ybx3, Aldh6a1,
H1f0, Msrb1, Trak1, Prkg2, Ccn2, Rack1, Ninj1, Glod5, Id2, Apoo, Amfr, Gyg1, Abcb6, Nlrp6, Calml4, Hsbp1, Cryz, Eln, Slc35c1, Calm3, Rab17, Fbxo9, Pnpla2, Hspa2, Umod,
Tln1, S100a4, Zfand6, Diaph1, Cdc42, Ywhag, Mrps35, Tspan3, Stmn1, Rps15, Cbx6, Ldhal1, Tpt1, Vamp5, Ywhae, Mpst, Pdk2, Rps8, Ptgds, Psme4, Mtarc2, Haao, L1cam, Nrep, Dstn,
Cavin3
